Set: ITK KO MOUSE GSE12465 SAMPLE 2700
Species: Mus musculus
Database: KEA3, kinase perturbations GEO library
Content: genes that change after a single kinase is perturbed (GEO study)

Genes (253):
1110004F10Rik, Rab5if, Zfas1, Hpf1, Pclaf, 3000002C10Rik, A130040M12Rik, Acot9, Actb, Actg1, Actn1, Adsl, ADSS, Ahcy, Slfnlnc, Aldoa, Apoo, Arhgdia, Asf1b, Atp5f1b, Atp5f1c, BC094435, Bccip, Bnip3, Brix1,
Btla, C1qbp, Ccna2, Ccne2, Ccng1, Ccr7, Cct2, Cct5, Cct7, Cct8, Cd200, Cdc6, Cdca5, Cdk1, Cdk4, Cdkn1a, Cdt1, Cept1, Crabp2, Cse1l, Ctps1, Cyc1, Dck, Dctpp1, Ddias,
Ddt, Ddx1, Ddx39a, Ddx3x, Dek, Dis3, Dnajc9, Dpy30, Dusp5, Dut, Dynll2, Eed, Eif2b1, Eif2s3x, Eif3d, Eif3e, Eif3m, Eif4enif1, Eif5a, Eno1b, Erh, Ero1a, Exoc2, Ezh2, Fabp5,
Fbl, Fcf1, Fen1, Fkbp1a, Gapdh, Gars1, Gbp2, Gcsh, Gemin6, Gm10293, Gm10709, Gm12508, H3f5, Gm17748, Ubb-ps, Gm2223, Gm2606, Gm2710, GM3601, Gm5643, Gm6756, Gm8225, Gmnn, Got1, Gpr171,
Grpel1, H4c3, Hat1, H2ac23, Hk2, Hmgb1l, Hmgn1, Hmgn2-ps1, Hnrnpa1, Hnrnpdl, Hnrnpf, Hprt1, Hsp90ab1, Hspa14, Hspd1, Ifi47, Irf4, Irf8, Itm2a, Kars1, Ldha, Lig1, LOC100503055, LOC381765, LOC665506,
Lsm8, Lsp1, Lyar, Macroh2a1, Mad2l1, Magoh, Mak16, Mcm2, Mcm3, Mcm4, Mcm5, Mcm6, Mcm7, Mif, Mmadhc, Mrpl40, Mrto4, Msh6, Naa20, Nae1, Nap1l1, Ncapg2, Ncaph, Nedd8, Nhp2,
Nme2, Nop58, Npm1, Nsun2, Nup107, Nup37, Oaz1-ps, Orc6, Oxct1, Paics, Pbdc1, Pbk, Pcna, Pgam1, Pgk1, Phf5a, Gpi1, Pim2, Pkm, Plrg1, Pmpcb, Pno1, Polr2b, Ppa1, Ppia,
Ppid, Ppp1ca, Prim1, Prmt5, Prpf8, Psat1, Psma2, Psmb7, Psmd12, Psmd14, Psmd6, Pttg1, Rabggtb, Rad51, Ranbp1, Rars1, Rbmxl1, Rcl1, Rfc4, Rfc5, Rgs1, Rgs10, Rilpl2, Rpa1, Rpl10,
Rpl14-ps1, Rpl31-ps17, Rpl4, Rpl7, Rplp0, Rps2, Rps27l, Rrm1, Rrm2, Ruvbl1, Ruvbl2, Sdhd, Sf3b6, Sfr1, Sfxn1, Shcbp1, Slbp, Slc25a5, Snhg3, Snhg6, Snrpa1, Snrpb, Spry1, Srm, Srsf1,
Ssrp1, Suclg1, Sumo2, Tcp1, Tdg, Tex30, Tfdp1, Timm17a, Timm23, Timm8b, Tipin, Tmem126a, Top2a, Tpi1, Trim28, Tuba1b, Tubb5, Tyms, Uba2, Ube2v1, Uhrf1, Uqcrfs1, Usp1, Utp4, Xist,
Ybx3, Zfp52, Zmat3
